# CPC006 HA1E 6H-arachidonyl trifluoro-methyl ketone-80.0

Organism: Homo sapiens
Source: Enrichr library LINCS L1000 Chem Pert
Set type: genes differentially expressed after treatment with a drug or compound
Resource: https://clue.io/

Up-regulated or higher (232):
A1CF, AASS, ABCA4, ABCA5, ABCD3, ABI2, ACO2, ACTG1, ADAM22, ADAMTS7, ADAP1, ADCY2, ADD3, ADH5, AKAP8L, AKAP9, AKR1B1, ALDH3A1, ALDOB, ALX3, AMDHD2, AMZ2, ANKRD36BP2, ANXA11, ANXA2P1,
ANXA2P2, AOX1, AP1M2, AP2S1, AP3S2, APBA1, APOE, AQP1, ARF6, ARHGAP33, ARHGAP35, ARID1A, ARID4B, ARL6IP1, ARMC1, ARRB2, ARSD, ASMTL-AS1, ASRGL1, ATP1A1, ATP2A3, ATP2B3, ATP5MJ, AURKA, BATF,
BBX, BCL6, BCLAF1, BHLHE40, BSPRY, BTD, BTF3P11, C11orf71, C2orf42, C2orf68, C5, C6orf62, CA4, CACNA1D, CACNA1I, CACNG4, CACNG5, CALCRL, CALHM2, CALM3, CALU, CALY, CARMIL1, CBFA2T2, CCDC144A,
CCDC59, CCHCR1, CCKBR, CCL18, CCL25, CCNA2, CCR9, CD4, CD44, CDC40, CENPI, CEP104, CEP76, CFH, CHMP6, CILP, CLCN4, CLCN7, CLEC4A, CNTN1, COL1A1, COPZ2, CTF1, DDX52, DEPDC1,
DERA, DHRS12, DICER1, DLEC1, DLGAP2, DNAAF2, DNAH6, DNAI2, DNAJB4, DPYSL3, DRD1, DSG2, DTNA, DTNB, EED, EGFR, EHMT1, EI24, EIF1AX, ELAC2, ELF5, EML3, EN1, ENTREP3, EPHX2,
EPOR, EPS8, ERG, ESR1, EVL, FAM149B1, FBXL12, FKSG49, FN1, FNBP1, FOXC2, GALNS, GAPDH, GLP2R, GOLGA2, GPATCH1, GPR107, GPR22, GPR31, GREM2, GRIK1, GTF2E2, GTF3C2, GYS1, H4C4,
HAVCR1, HDAC6, HDGFL3, HEMK1, HGD, HNF4G, HNRNPAB, HOXB8, HSP90B1, HSPH1, HUS1, HYMAI, ICAM1, IFI44L, IGFBP1, IGHM, INVS, ISOC1, ITCH, ITGA2B, JPT2, KIF18B, KIF5C, KLF9, LAP3,
MBNL1, MELK, MPIG6B, MTERF3, NABP2, NEUROG3, NFIB, NOL3, NOS3, NPHP4, NPTN, NPTX1, NR0B1, NR0B2, NR3C1, NREP, NRG1, OR10H2, PACRG, PAGR1, PHGDH, PHKB, PLCB3, PMAIP1, POLD4,
PPP1CA, PRCP, PTK2B, PTPRF, PTPRJ, RAD50, RASA1, RASGRF1, REEP5, REG1CP, RFX1, RGS5, RITA1, RNF34, RPL18, SIRT3, SLC27A3, SMYD3, SPAG7, TAF1A, TAF4, TBC1D1, TCP10L3, TMEM97, TRIM13,
UBE2C, UBQLN2, UTP14A, WASHC3, ZC3H7B, ZNF586, ZWINT

Down-regulated or lower (45):
- EGFR (epidermal growth factor receptor)
- PGCKA1 (PDCD10 and GCKIII kinases associated 1)
- MAPKBP1 (mitogen-activated protein kinase binding protein 1)
- AK4 (adenylate kinase 4)
- CDC14A (cell division cycle 14A)
- FXYD7 (FXYD domain containing ion transport regulator 7)
- ID4 (inhibitor of DNA binding 4)
- CYP2C9 (cytochrome P450 family 2 subfamily C member 9)
- ATP2B4 (ATPase plasma membrane Ca2+ transporting 4)
- PTPN22 (protein tyrosine phosphatase non-receptor type 22)
- CDK16 (cyclin dependent kinase 16)
- HBB (hemoglobin subunit beta)
- ASAP3 (ArfGAP with SH3 domain, ankyrin repeat and PH domain 3)
- KIFBP (kinesin family binding protein)
- DBR1 (debranching RNA lariats 1)
- USP6NL (USP6 N-terminal like)
- SATB1 (SATB homeobox 1)
- CD1E (CD1e molecule)
- SKP1 (S-phase kinase associated protein 1)
- HS6ST1 (heparan sulfate 6-O-sulfotransferase 1)
- ARHGAP26 (Rho GTPase activating protein 26)
- DTX2 (deltex E3 ubiquitin ligase 2)
- ID3 (inhibitor of DNA binding 3)
- CUEDC1 (CUE domain containing 1)
- GOLPH3 (golgi phosphoprotein 3)
- BBS4 (Bardet-Biedl syndrome 4)
- CYB5R2 (cytochrome b5 reductase 2)
- CTSD (cathepsin D)
- BAHCC1 (BAH domain and coiled-coil containing 1)
- CRYBB1 (crystallin beta B1)
- MYO10 (myosin X)
- NAV2 (neuron navigator 2)
- GTF2I (general transcription factor IIi)
- CAPN1 (calpain 1)
- JMJD6 (jumonji domain containing 6, arginine demethylase and lysine hydroxylase)
- GABBR2 (gamma-aminobutyric acid type B receptor subunit 2)
- EYA2 (EYA transcriptional coactivator and phosphatase 2)
- ASGR1 (asialoglycoprotein receptor 1)
- HEATR1 (HEAT repeat containing 1)
- DACH1 (dachshund family transcription factor 1)
- ARB2A (ARB2 cotranscriptional regulator A)
- TGFBR2 (transforming growth factor beta receptor 2)
- HGF (hepatocyte growth factor)
- HSP90AA1 (heat shock protein 90 alpha family class A member 1)
- HSD17B12 (hydroxysteroid 17-beta dehydrogenase 12)
